Gene list: Post-Translational Skipping Jurkat H3B-8800 6Hr GSE139617 1
Species: Homo sapiens
Database: Enrichr library RNAseq Automatic GEO Signatures Human
Study: GSE139617
Set type: genes differentially expressed between conditions of a GEO RNA-seq study

Up-regulated or higher (250):
DOT1L, TNFRSF10B, SRRT, KLK14, CEMIP, SHC1, ZNF559-ZNF177, RAE1, RRAGB, AHDC1, CSTF1, FAM168B, VWFP1, ZNF263, KCNB1, ID3, CROCCP2, CYP27B1, METTL16, FAAH, RELA, CTNND1, LVRN, ZNF557, CCDC81,
RBM39, LDB1, KIF18B, PLEKHN1, ZNF142, CRYBB2P1, ZNF707, MPZL2, NRROS, DGCR6, ANKRD13D, CCDC150P1, CAPN10, THSD1, E2F2, PRDM15, TECTA, RP11-11A9.1, LRRC14, GFOD2, SPEN, TMED7-TICAM2, RETREG3, PSRC1, RERE,
CRCP, TAF1C, CELSR3, AOC3, RASSF5, OVGP1, CCDC9, PRPF39, LSG1, TAF1L, RBM14-RBM4, ZNF74, ZNF212, SEC61A2, SLA, ITPKB, SF3B1, FOXJ3, DHX34, CD14, TFB2M, KLHL18, SETD1B, RNF121, RASL11A,
ACIN1, CPSF7, YTHDF1, RBM22, E4F1, RP11-345P4.6, ZNF286B, CCNB1IP1, ZNF343, PKMP3, TP53BP2, TATDN2, SOX15, ASB1, DCHS1, CDCA2, ANKRD61, PHF12, ST6GAL1, MED17, SAFB, SMG5, TOMM20, PROSER1, TSTD2,
COL11A2, MIDEAS, ZRANB1, CMYA5, CCDC13, KLHL21, ZNF227, ZNF564, PITPNM2, QRICH1, CSNK2A1, MYB, ZNF317, PI4KAP1, SRRM5, SNAPC4, MNT, PRPF3, USPL1, SAT1, PDRG1, UBAP1, IRF9, GUCA1B, ZNF8-ERVK3-1,
HDAC7, MRRF, MYLK2, RP3-370M22.8, RP11-795F19.5, YY1AP1, SRRM2, LL22NC03-80A10.6, DERL3, TRMU, ICE1, CHRNA10, RP5-1052I5.2, UBOX5, TRIM4, LRIT3, PRR18, RP11-1021N1.1, GIMAP6, CHPF2, IQUB, ZNG1C, RPS15A, ZNF746, FIZ1,
ZNF324, HDGF, RP11-152F13.13, KDM2A, AUH, ZNF394, ZNF473, ETV3, PRR4, INPP5D, PDPK2P, SEC14L1P1, DCAF4L1, CEP85, LPIN1, PHKG1, ARMS2, AMIGO3, LUC7L, RP11-288H12.3, HSPA14, PI4KAP2, POLM, ZNF669, ZNF3,
JMJD6, WDR45B, PERM1, COL12A1, PNKP, TSPAN31, HMGN1P13, DOLPP1, MTPAP, POGK, SON, WDR82, FBXW4P1, ZBED6, RNF44, TROAP, NLE1, DHX9, NPR3, SRRM1, ZNG1E, NOP9, SMCR8, ZNF285BP, DCAF1,
GRAPL, PRR29, WASH2P, RTL9, ZNF646, PRR3, SMG7, TP53, SSH2, PCNX3, TGOLN2, TCEA1P4, WASH6P, RPL23AP81, AOC2, HUS1, SZRD1, CCR6, RP4-791K14.2, SDCBP2, DDR2, USP36, SFSWAP, RAB28P5, SVEP1,
MINAR1, AIRIM, MAPK8IP3, TRIM11, GFOD3P, PPP1R37, CASP2, PKD1P6, KMT5A, KDM3A, NXPE2, GOLGA2P7, ZNF747, ZNF513, ZNF778, PLCD4, KCNE5, ECI1, MYO18A, TAF7L, AP5Z1, GID8, REPIN1, TGFBRAP1, DIDO1

Down-regulated or lower (250):
RBFA, NEK1, USP24, SCAPER, TARS2, PIK3CB, TFRC, TIMMDC1, DROSHA, PIGN, HNRNPAB, PIGV, REPS1, RIOK1, CUL4A, ADCYAP1, PARP4, MCM4, PEX3, PARN, MYO19, CD1E, PSMD5, FAM86JP, SCFD1,
LRRFIP2, PICALM, TBC1D31, PCID2, OAS3, TFCP2, SMC1A, METTL23, RRP8, DPYD, GPHN, STRBP, CTNNAL1, ELP4, PWP1, IFT38, UBE4B, CDC23, TRIM14, PTPN18, XRCC1, AARS1, GLYR1, COQ5, ELP1,
ITGB3, TBCE, AFDN, AFG3L2, MCCC1, ZWILCH, SDCCAG8, ARNT, POLA1, NUP133, ETFDH, TSHR, SLC25A4, FAM114A2, CMTR1, GFM2, IFIH1, WDR41, PAK1IP1, PRPS2, EXOC6B, DYNC1I2, CTR9, TSR1, KLHL23,
PFN2, ZWINT, XTBD1, TOP2A, AHCYL1, ABCE1, COMMD3, FANCI, SUDS3, TMEM35B, ENOX2, U2SURP, CFAP263, SMARCA1, DDX1, GALNT7, SRP72, NEMP2, ANKRD13A, GINS4, DHTKD1, ASH2L, SLK, PITHD1, XRN2,
PCGF6, NUP88, TSPAN2, TUB, SRBD1, HEATR5B, TMEM237, NRIP3, RHNO1, PAAF1, RBBP9, COPB2, ADAT1, CGN, ME2, MFSD1, OMA1, ZCCHC4, PRKCI, LIPA, EPB41L5, ATP2B4, PUM3, ITPR1, WDR77,
PPP3CB, CLASP2, PRIMPOL, STX16, GGPS1, FADS1, MTG1, TASOR, TRIM5, ITGA4, SEC24D, VIPAS39, DNMT1, TRIP13, USP13, SEL1L3, NCSTN, COG6, TBC1D5, COPA, TRANK1, SNX6, OIP5, IWS1, P4HA1,
FANCL, WDR70, RFT1, DNAJC21, CCNH, LRPPRC, RBM12, RTCA, TSG101, NAE1, POLE2, RFC1, PCNA, SLC25A43, HNRNPU, HACE1, MTURN, FBXO4, MR1, UBA2, HIRIP3, KIF15, FKBP5, PDHB, PLEKHA8,
LYPLAL1, TSEN15, USP9X, IDE, SORD, MKS1, TRIOBP, TRMT61B, PPFIBP1, DOCK11, CTPS1, PRPSAP2, GLE1, GTF2H2C_2, NPTXR, NUP58, METTL5, OARD1, CDC45, GTF3C3, CCZ1, R3HDM2, MYH10, WASHC5, EPRS1,
RTL10, PAK1, AMMECR1, ZC3H7A, TRAPPC11, WWC3, NSF, VLDLR, SEPTIN8, BRCA1, INTS10, TRMT6, DNASE1L1, SIGMAR1, ZMYM3, NBEA, DESI1, RRAGD, DOCK7, RAB37, NBAS, COCH, UTP6, LRSAM1, MCCC2,
NSUN2, PARP14, BRD7, XYLB, HSPH1, SLC43A3, CSE1L, ANAPC1, TANGO6, COPG2, PHF7, IDH3A, COG2, NUP155, PSME3, DIMT1, UFSP2, ANTXR1, ST3GAL3, USP40, IFT88, HSPA9, DPH5, WBP4, SHMT1
